Organism: Homo sapiens
Source: Harmonizome dataset LINCS L1000 CMAP Signatures of Differentially Expressed Genes for Small Molecules
Set type: small molecule perturbation
Association: gene-small molecule associations by differential expression of gene following small molecule perturbation
Measurement: gene expression by L1000 assay

Increased expression (205):
S100A9 EMP1 IFI27 ATF3 LAMC2 DEPP1 TNS3 AQP3 TMEM45A DSE IDO1 LPXN PSMB8 HLA-B CYP2B7P IGFBP2 CCN2 PEG3 PNMA2 RCAN1 PUDP TFAP2C DLX2 TBX3 GULP1
IL6 CD55 GPRC5A RCBTB2 IFIH1 WEE1 LAMP3 HOPX TNFAIP8 IGHM GAS7 HLA-C EGR1 ADGRE5 HGF TNFAIP3 GBP2 GADD45A PI3 AKAP8L CTSS EGR2 VEGFA NPAS2 BHLHE40
XIST CD83 HLA-G CCL4 IL32 SLCO4A1 SDC4 CADM1 H2AC6 DDB2 CEBPD NRIP3 RAMP1 TKTL1 HLA-DQA1 BTG2 TUBB6 LCN2 HSD17B6 ITM2C JAG1 APOE IL1RN LAMB3 GBE1
NCF2 ADM 1060P11.3 CXCL11 TAP1 TPBG TSPAN3 PTN NFKB2 PTGES SCRN1 SOX4 CMAHP RRAGD TRIB2 FOS HLA-DQB1 TIMP1 H1-2 KLF4 HCK TUBB2B CEMIP2 IER5 BTBD3
PTX3 TFRC ANXA5 ALDOC H2BC5 EIF5A CHN2 TSPAN7 BAMBI CYP1A1 RBKS ATF5 PDGFA CYTH1 DEFB1 CDKN1A IFI16 MMP12 TGM2 NR4A3 CBR3 CCN1 CCL20 JUN CXCL1
FHL2 PER2 TXNIP H2BC12 KLF11 ADORA2B HDAC9 PALLD HLA-F CLGN RTP4 PLAGL1 AKR1B1 ERO1A FZD7 AMIGO2 CYB5R2 HPGD MARCO GBP1 DUSP1 DPYSL2 MYLIP MUC16 USP11
MMP9 CES1 F8 EMX2 SOD2 SPRY2 CLU APOC1 CD9 MAFF RASGRP1 MLLT11 CDH11 CEMIP WFDC2 YBX3 CPM PDGFRA OLR1 GLRX TCIM PLTP ETS2 FOSB SNAI2
CCL5 CHI3L1 SLC2A3 RFTN1 PGBD5 IGFBP3 CITED2 ICAM1 F3 ISG20 GSDME CXCL10 HRH1 SGK1 MTSS1 FERMT2 FZD6 TACSTD2 HERC5 FBLN1 PDE4A SLC43A3 HACD1 ADRB2 BTG3
IL18 AMPD3 SMAD3 TUFT1 PSMB9

Decreased expression (132):
- GNPDA1 (glucosamine-6-phosphate deaminase 1)
- STK17B (serine/threonine kinase 17b)
- COBLL1 (cordon-bleu WH2 repeat protein like 1)
- DCK (deoxycytidine kinase)
- PAFAH1B3 (platelet activating factor acetylhydrolase 1b catalytic subunit 3)
- PWP1 (PWP1 homolog, endonuclein)
- NPY (neuropeptide Y)
- FASN (fatty acid synthase)
- PCBD1 (pterin-4 alpha-carbinolamine dehydratase 1)
- SELENOW (selenoprotein W)
- PYCR1 (pyrroline-5-carboxylate reductase 1)
- CYP1B1 (cytochrome P450 family 1 subfamily B member 1)
- GALNT10 (polypeptide N-acetylgalactosaminyltransferase 10)
- CXCL12 (C-X-C motif chemokine ligand 12)
- HOXB6 (homeobox B6)
- RPS4Y1 (ribosomal protein S4 Y-linked 1)
- GALNT7 (polypeptide N-acetylgalactosaminyltransferase 7)
- RAMP3 (receptor activity modifying protein 3)
- SPTLC2 (serine palmitoyltransferase long chain base subunit 2)
- CPE (carboxypeptidase E)
- TSPAN4 (tetraspanin 4)
- PPP3CA (protein phosphatase 3 catalytic subunit alpha)
- NPDC1 (neural proliferation, differentiation and control 1)
- DDX3Y (DEAD-box helicase 3 Y-linked)
- PSIP1 (PC4 and SRSF1 interacting protein 1)
- CYTL1 (cytokine like 1)
- TARP (TCR gamma alternate reading frame protein)
- NELL2 (neural EGFL like 2)
- HMGCS2 (3-hydroxy-3-methylglutaryl-CoA synthase 2)
- TTC3 (tetratricopeptide repeat domain 3)
- CCNF (cyclin F)
- GLOD4 (glyoxalase domain containing 4)
- TNIK (TRAF2 and NCK interacting kinase)
- PLA2G2A (phospholipase A2 group IIA)
- IGL (immunoglobulin lambda locus)
- SCD (stearoyl-CoA desaturase)
- LTB (lymphotoxin beta)
- TM9SF3 (transmembrane 9 superfamily member 3)
- EPRS1 (glutamyl-prolyl-tRNA synthetase 1)
- VTCN1 (V-set domain containing T cell activation inhibitor 1)
- TACC3 (transforming acidic coiled-coil containing protein 3)
- ADD3 (adducin 3)
- AHNAK (AHNAK nucleoprotein)
- TGFB3 (transforming growth factor beta 3)
- MTA1 (metastasis associated 1)
- TFF3 (trefoil factor 3)
- AMMECR1 (AMMECR nuclear protein 1)
- TMEM123 (transmembrane protein 123)
- AKR1B10 (aldo-keto reductase family 1 member B10)
- RBM47 (RNA binding motif protein 47)
- ALCAM (activated leukocyte cell adhesion molecule)
- JPT2 (Jupiter microtubule associated homolog 2)
- CENPF (centromere protein F)
- ALDH1A1 (aldehyde dehydrogenase 1 family member A1)
- CHEK2 (checkpoint kinase 2)
- HOXB2 (homeobox B2)
- RGS5 (regulator of G protein signaling 5)
- ATP6V0E2 (ATPase H+ transporting V0 subunit e2)
- BRD7 (bromodomain containing 7)
- AGR2 (anterior gradient 2, protein disulphide isomerase family member)
- DAG1 (dystroglycan 1)
- SLC4A4 (solute carrier family 4 member 4)
- JCHAIN (joining chain of multimeric IgA and IgM)
- SPDEF (SAM pointed domain containing ETS transcription factor)
- ASPM (assembly factor for spindle microtubules)
- SELL (selectin L)
- MELK (maternal embryonic leucine zipper kinase)
- NR2F2 (nuclear receptor subfamily 2 group F member 2)
- HMGCS1 (3-hydroxy-3-methylglutaryl-CoA synthase 1)
- H2AZ2 (H2A.Z variant histone 2)
- AMFR (autocrine motility factor receptor)
- GFUS (GDP-L-fucose synthase)
- RHOA (ras homolog family member A)
- PLK1 (polo like kinase 1)
- HADH (hydroxyacyl-CoA dehydrogenase)
- CRYM (crystallin mu)
- MKI67 (marker of proliferation Ki-67)
- WASF2 (WASP family member 2)
- ATP6V1D (ATPase H+ transporting V1 subunit D)
- KLK11 (kallikrein related peptidase 11)
- CRIP2 (cysteine rich protein 2)
- CCND2 (cyclin D2)
- VCAN (versican)
- COL4A5 (collagen type IV alpha 5 chain)
- IDI1 (isopentenyl-diphosphate delta isomerase 1)
- KIF20A (kinesin family member 20A)
- HSPA1A (heat shock protein family A (Hsp70) member 1A)
- SLC25A1 (solute carrier family 25 member 1)
- KCNJ15 (potassium inwardly rectifying channel subfamily J member 15)
- MSMO1 (methylsterol monooxygenase 1)
- PAPSS2 (3'-phosphoadenosine 5'-phosphosulfate synthase 2)
- LYPLA1 (lysophospholipase 1)
- HMMR (hyaluronan mediated motility receptor)
- GRB14 (growth factor receptor bound protein 14)
- NTS (neurotensin)
- EIF1AY (eukaryotic translation initiation factor 1A Y-linked)
- MGP (matrix Gla protein)
- KRT18 (keratin 18)
- ARNT2 (aryl hydrocarbon receptor nuclear translocator 2)
- PRC1 (protein regulator of cytokinesis 1)
- SCGB2A2 (secretoglobin family 2A member 2)
- ECD (ecdysoneless cell cycle regulator)
- TSPAN13 (tetraspanin 13)
- SLC39A6 (solute carrier family 39 member 6)
- ABCC4 (ATP binding cassette subfamily C member 4 (PEL blood group))
- CPT1A (carnitine palmitoyltransferase 1A)
- KDM5D (lysine demethylase 5D)
- SEL1L3 (SEL1L family member 3)
- SPP1 (secreted phosphoprotein 1)
- STEAP1 (STEAP family member 1)
- CA2 (carbonic anhydrase 2)
- IGKV1-5 (immunoglobulin kappa variable 1-5)
- CDC20 (cell division cycle 20)
- HSD17B4 (hydroxysteroid 17-beta dehydrogenase 4)
- RGS4 (regulator of G protein signaling 4)
- VDAC1 (voltage dependent anion channel 1)
- TFF1 (trefoil factor 1)
- DCXR (dicarbonyl and L-xylulose reductase)
- NME4 (NME/NM23 nucleoside diphosphate kinase 4)
- PEBP1 (phosphatidylethanolamine binding protein 1)
- TPD52L1 (TPD52 like 1)
- JAG2 (jagged canonical Notch ligand 2)
- PIP (prolactin induced protein)
- HBB (hemoglobin subunit beta)
- PROM1 (prominin 1)
- DNAJB1 (DnaJ heat shock protein family (Hsp40) member B1)
- NDUFA3 (NADH:ubiquinone oxidoreductase subunit A3)
- CD36 (CD36 molecule (CD36 blood group))
- F13A1 (coagulation factor XIII A chain)
- XBP1 (X-box binding protein 1)
- AKT1 (AKT serine/threonine kinase 1)
- IFITM2 (interferon induced transmembrane protein 2)

Gene list: BRD-K21680192_mitoxantrone_SKBR3_24_h_1.11_um
